Silenced gene: FLNA
Species: Homo sapiens
Database: CM4AI KOLF21J CRISPRi Gene Perturbation Atlas, Harmonizome

Up-regulated genes (209):
ASCL5 TACR2 IRF5 PBOV1 GRIA1 SSTR1 KCNF1 SLC51B LAMB3 MIP TTC22 NPIPA8 DKK1 MYEOV CRYBB2 TEX12 CYP3A7 GRXCR2 ISL2 NTNG1 ACOT12 DUOX2 PHF12 SP6 TEX13B
PRR18 GSC PBK DAW1 WFDC10A THEM5 ELOC FCMR GLUD1 TEX28 ADGRG5 FMN1 OR2M4 ONECUT3 SPATC1L RNF222 SERPINE1 PTGER4 STAP1 TRIML1 SLITRK1 ALDH3B2 ACOT11 LOC124900192 CTAGE1
KCNE2 FAM177B ZNF814 CAND1 GPR68 OIT3 TSEN34 GZMM TSEN2 TMPRSS3 CLDN9 SLFN14 ZNF324B SLCO1B3 NAA40 SCGN PRRX1 RHCG KLHDC2 IL19 CD53 VCX3B FKBP1C LEUTX SLC22A16
SNX18 YEATS2 C9orf85 OR9H1 RNF139 TUBA3D MAGEC3 FUT2 UQCRHL CLCA4 VAX2 PLEKHG4 KLK15 PLN GOLGA8K FRMD4B ZNF648 H3C13 RBBP8NL TTC23L VEGFD NLRP1 RHOXF2B OR2J3 NCKAP1L
CCR8 CITED2 CX3CL1 SLC26A1 FCHO1 NEUROD2 PELO C11orf16 GABRR1 GSTM5 LY96 CDK5R2 PDIA2 SPACA4 SRPX2 MS4A4A PPM1D PRSS55 FCER1G ADAP1 RAP1GAP2 NR0B1 BPIFB1 BCL2L15 CXCL2
DOK2 POU4F3 FAM9A SIGLEC5 CXCR6 TMPPE C1orf87 ST18 SAMD5 ERICH6B ARHGAP18 BHLHA15 SP100 EXOC3L1 ABCC9 HSD17B1 CDH22 NCOA5 CLEC4G PAGE2B LPAR5 TMEM229A SPINT4 SST NKAIN4
ORC1 GJA3 MAG CHST4 RASSF6 NKX2-6 MUC13 ZBTB26 IFNE SULT1C3 CD177 EBP FAM228A WFDC9 NLGN1 PARP16 SLC38A8 PNLDC1 PARP11 PNOC SLC4A1 C8orf90 MOG SRL RP1
GH1 SH2D4B WRNIP1 NPAS4 ITGA11 METTL18 ALAS2 AMMECR1L LOC124903233 UBE2L5 PLCZ1 USP26 SLCO2B1 GFAP TRADD PTGER3 LARS1 GPR87 SLC7A4 DYDC1 COPS7A TRPC1 FPR1 TAF7L PDE6A
LGSN EDN2 PAFAH1B1 LY6L PRG2 CHURC1 LRRC52 NPIPB9 PSG8
